Organism: Homo sapiens
Source: Enrichr library LINCS L1000 Chem Pert
Set type: genes differentially expressed after treatment with a drug or compound
Resource: https://clue.io/

Up-regulated or higher (40):
- ABHD2 (abhydrolase domain containing 2, acylglycerol lipase)
- ACKR3 (atypical chemokine receptor 3)
- BCAP31 (B cell receptor associated protein 31)
- CDKN1C (cyclin dependent kinase inhibitor 1C)
- COL9A3 (collagen type IX alpha 3 chain)
- EIF5A (eukaryotic translation initiation factor 5A)
- ENO1 (enolase 1)
- FABP4 (fatty acid binding protein 4)
- FN1 (fibronectin 1)
- FXYD1 (FXYD domain containing ion transport regulator 1)
- GPM6A (glycoprotein M6A)
- GSTM3 (glutathione S-transferase mu 3)
- HMG20B (high mobility group 20B)
- HOXA5 (homeobox A5)
- HOXC6 (homeobox C6)
- IFI6 (interferon alpha inducible protein 6)
- IGFBP2 (insulin like growth factor binding protein 2)
- ISG15 (ISG15 ubiquitin like modifier)
- ITM2A (integral membrane protein 2A)
- LAGE3 (L antigen family member 3)
- LAPTM4B (lysosomal protein transmembrane 4 beta)
- MAGEA3 (MAGE family member A3)
- MAGEA6 (MAGE family member A6)
- MSN (moesin)
- NELL2 (neural EGFL like 2)
- NLGN4X (neuroligin 4 X-linked)
- NPDC1 (neural proliferation, differentiation and control 1)
- NT5DC2 (5'-nucleotidase domain containing 2)
- NTS (neurotensin)
- PECAM1 (platelet and endothelial cell adhesion molecule 1)
- PEG3 (paternally expressed 3)
- PGK1 (phosphoglycerate kinase 1)
- PRAME (PRAME nuclear receptor transcriptional regulator)
- PSPH (phosphoserine phosphatase)
- RBP1 (retinol binding protein 1)
- RETREG1 (reticulophagy regulator 1)
- SHMT2 (serine hydroxymethyltransferase 2)
- SPINK2 (serine peptidase inhibitor Kazal type 2)
- SRPX (sushi repeat containing protein X-linked)
- TMEM45A (transmembrane protein 45A)

Down-regulated or lower (33):
- AURKA (aurora kinase A)
- CCNF (cyclin F)
- CDC20 (cell division cycle 20)
- CDCA4 (cell division cycle associated 4)
- CDK7 (cyclin dependent kinase 7)
- CSNK1D (casein kinase 1 delta)
- CXCL14 (C-X-C motif chemokine ligand 14)
- DDIT4 (DNA damage inducible transcript 4)
- DKK1 (dickkopf Wnt signaling pathway inhibitor 1)
- DNAJB1 (DnaJ heat shock protein family (Hsp40) member B1)
- DNAJB9 (DnaJ heat shock protein family (Hsp40) member B9)
- ENPP2 (ectonucleotide pyrophosphatase/phosphodiesterase 2)
- GZMB (granzyme B)
- HERPUD1 (homocysteine inducible ER protein with ubiquitin like domain 1)
- IDI1 (isopentenyl-diphosphate delta isomerase 1)
- IER5 (immediate early response 5)
- IGKV4-1 (immunoglobulin kappa variable 4-1)
- JMJD6 (jumonji domain containing 6, arginine demethylase and lysine hydroxylase)
- KIF14 (kinesin family member 14)
- KLF9 (KLF transcription factor 9)
- MAT2A (methionine adenosyltransferase 2A)
- MYC (MYC proto-oncogene, bHLH transcription factor)
- NXT1 (nuclear transport factor 2 like export factor 1)
- PER2 (period circadian regulator 2)
- PMM2 (phosphomannomutase 2)
- RRS1 (regulator of ribosome synthesis 1)
- SLC6A14 (solute carrier family 6 member 14)
- TIPARP (TCDD inducible poly(ADP-ribose) polymerase)
- TLR4 (toll like receptor 4)
- TWIST1 (twist family bHLH transcription factor 1)
- WIPF2 (WAS/WASL interacting protein family member 2)
- XBP1 (X-box binding protein 1)
- ZNF22 (zinc finger protein 22)

Gene set: LJP006 SKBR3 3H-BMS-387032-0.12
